CDK7 knockdown 96h A375
Homo sapiens, Enrichr library L1000 Kinase and GPCR Perturbations

Set type: genes differentially expressed after knockdown, knockout, mutation or overexpression of the named gene
Resource: https://clue.io/

Up-regulated or higher (300):
A4GNT, ADAM2, ADAM22, ADAM5, ADAMTS6, ADARB2, AHCYL2, AKAP6, ANKFY1, APBB2, APC, APOBR, AQP2, ARFGAP1, ARFGEF2, ARHGAP1, ARIH2, ARMCX4, ATG10, ATP13A1, AVPR2, BAIAP2L2, BCAP29, BMP1, BPY2,
BTN2A3P, CA5B, CACFD1, CACNG5, CASZ1, CDC14A, CDH7, CDK2, CDK3, CDK5R2, CDON, CEP104, CETN1, CHKA, CHRM5, CHRNB3, CHRND, CLDN14, CLOCK, COX4I1, COX8A, CRYAA, CST8, CXCR1, DDX3X,
DDX43, DNAJA4, DNAJC28, DOCK5, DOCK6, DPH2, DRC4, EDA2R, EEA1, EFR3B, EMC6, EPS15L1, EXOC7, EXOSC7, FAM120A, FAM163A, FAM90A1, FBXW10B, FCGR1A, FOSL2, FRMD8, G6PC3, GABARAP, GABRR2, GDAP1,
GJA9, GNA13, GNAT2, GNPTAB, GOSR2, GPR50, GPR75, GRIA4, GRID2, GTF3C2, H2AP, H2BC15, H3C12, HABP4, HCG4B, HCN4, HEG1, HES2, HESX1, HEXA-AS1, HIP1R, HR44, HRH2, HSF2BP, HTN1,
HTR1D, ICMT, ICOSLG, IFNA2, IFNA21, IL1RAPL2, INSL6, IRGQ, ITGB1, ITSN2, JPT2, KANSL3, KCNJ1, KCNJ14, KCNJ6, KCNMB3, KCTD20, KDM4D, KDM6B, KEAP1, KIF1A, KIR2DL4, KLHL26, KLHL35, KPNA1,
KRT33B, KRT37, KRT38, KRT84, KRTAP2-4, LCOR, LCT, LINC00652, LOC100093698, LOC100129250, LOC100131298, LOC100131825, LOC100506469, LOC282997, LOC92249, LPO, LUZP2, LY6G6E, MAU2, MBL1P, MC5R, MCF2L-AS1, MEAK7, MICALL2, MID2,
MLN, MLXIP, MMP2, MOGAT2, MRPL20, MSX2, MUC7, MYEF2, MYO3A, MYO7B, NCAM2, NFKBIA, NIPAL3, NIPSNAP3B, NOCT, NOS1, NPVF, NPY2R, NR4A1, NT5M, NUDCD3, NXPE4, OCLM, OPA1, OPRM1,
OR10H3, OR12D3, OR1F2P, OR2S2, OR6A2, OR7E156P, OR7E19P, OSBPL7, OTUD7B, PACC1, PAK4, PALS1, PAX8, PCDHB8, PCDHGA1, PDE12, PDE6B, PHAF1, PHF2, PHLDB1, PIP5K1B, PIWIL2, PKDREJ, PLA2G2F, PLA2R1,
PLAAT2, PLLP, PLOD1, PLOD3, PMFBP1, PPBPP2, PRDM16, PREB, PRKACG, PRO2964, PROP1, PRR34, PRSS23, PSG1, PSG11, PSG4, PSG7, PSMC2, PSME3, PTPN21, PURG, PVT1, RASAL1, RECQL5, RELA,
RGSL1, RHPN1-AS1, RIC3, RMND5A, RNF17, RNF40, RORB, RRP7A, SIRT3, SLC12A4, SLC25A30, SLC35F6, SLC38A7, SLC39A9, SLC45A2, SLC5A4, SLC5A7, SLC7A4, SLC8A1, SLC9A1, SLC9A3, SLIT3, SMARCA4, SMIM2, SMPD1,
SMR3A, SMR3B, SOX10, SP2, SPAM1, SPATA2, SPATA31C2, SPIDR, SPIN2A, SQSTM1, SSUH2, STAP2, SYN3, TAAR2, TACR3, TAS2R16, TBC1D1, TBX1, TBX6, TCP10L3, TEX13A, TEX13B, TGFB2, TMLHE, TNFSF18,
TNP2, TNR, TRAM2, TRHR, TSC22D2, TUB, TULP2, UPK2, WDR7, WNT3, WRNIP1, WWC1, XKR8, ZFP2, ZFP69B, ZKSCAN5, ZNF10, ZNF154, ZNF280A, ZNF280B, ZNF510, ZNF550, ZNF639, ZNF749, ZZEF1

Down-regulated or lower (300):
NKX2-8, SPTBN4, TCP10L, RPS27A, ARHGEF15, KCNK7, RPS16, UBC, SPINT3, RBMXL2, RPL27, RAE1, CACNA1B, GNPDA1, TIMELESS, ECE1, LOC400084, RPL21, RPS19, ACOXL, TNFRSF25, ZSCAN26, RPLP2, CBX8, SEMA7A,
PMS2P4, NYX, XRCC1, KIR3DX1, TAS2R13, EXOC6B, PDCD1, ASMT, TTLL3, FLJ11292, VENTXP1, ATP8B2, YJU2, QTGAL, H4C2, CDC20, FRAS1, CEP135, PAX7, MAPK4, USH2A, RPL30, EEF1G, CFAP45, RPS20,
SNTB2, UBE2A, DYNC2I1, DLX4, RPS8, TPSD1, LOC100505960, PLK1, PHEX, RPL13A, GRM1, CCT8L2, TAS2R10, PRODH2, LRP2BP, RAB40C, HDAC2, RBP3, POU6F1, HDAC6, CT62, NRF1, IGSF9B, ELOA2, NECTIN1,
MARK2, SIGLEC8, OR7E87P, RNF32, COA1, ART4, PLEKHH3, PGP, C14orf93, RPL24, ZBTB7B, BTBD7, ATP2B2, BCL2L10, ADCY10, SPATA31F2P, PHYHIP, IMPG2, CSTF1, RPL10A, LIG3, CHAT, LINC00837, PMF1, KIAA0586,
ABCC9, RPL32, EBI3, TNXB, IL26, NACA, LFNG, ZNF355P, HUWE1, ADAMTS7, TNNI3K, TERF2IP, KLKB1, AKIRIN2-AS1, GAD2, TWF2, CASP6, JAK3, MLL4, BORCS6, PCYT1B, MIA2, MTNR1B, H2AX, RPS29,
DBF4B, PDC, PIAS1, RPS14, HGC6.3, ECH1, RPSA, NPHP1, LHX5, ANKS1B, NKX6-1, GLUD2, SIRT5, GRAP2, EZH2, MASP2, MPC2, FASTKD2, FGF17, FAABTP, IFT38, PRKN, CDK13, EDA, RPS6,
CACNA1F, FAM182A, MBL2, KCND1, CEP152, GPT, SPEF1, KLF8, NPPC, PRKCG, CSNK1G1, APOE, NUP54, CNOT9, NDUFA2, CCDC85B, ZFP64, RAX, ONECUT1, GSTA3, ZNF224, F13B, F10, C5AR2, SMAD9,
CEP250, SAMD14, VHL, ADGB, CDKAL1, OTUD4, RPL3, LPA, UBQLN2, VPS53, CDK7, TOMM70, ZNF771, AGAP2, RNF122, ATXN3, CHRD, GYS2, RPL18, PRDM8, SETD1A, H6PD, SARDH, LZTS1, ANP32CP,
ATP8B3, SMNDC1, GNL3L, KIF24, SFI1, PKD2L2, TPT1, HAND2, CEP295, ZNF362, FAM182B, LRCH4, MTRF1L, FOXB1, RPS15, BAZ2A, GRIN1, RPS24, ABCB11, EPHB1, ATP2B3, ESPN, HS3ST3B1, MAP1S, TACR1,
CCDC144A, ZKSCAN4, FLJ21369, LINC01587, GPR31, PLCH2, IGH, PMS2P2, CNGB1, PICK1, RPL5, UBE2K, IKZF4, OR7A10, SERPINF2, JRK, RACK1, DCAF6, ANKRD36BP2, PLA2G3, CATR1, GIPR, MYCNOS, TNFSF11, ATF7IP,
KIF22, RPS12, LY6G5C, NEURL1, LDHB, ALDOAP2, PDIA2, VPS33A, SIX5, PCDH11Y, IRS4, APOF, LPGAT1, POU3F1, RPS3A, RPS27, KDM8, CDH8, CFAP70, CACNA1E, IL17A, H2BC14, LINC00474, SNX29P2, PDX1,
COQ8B, GNGT1, CR1, H4C13, TMEM212, LOC440792, SBNO1, KSR1, POM121, CRX, UBE2C, CDH12, CYP2R1, XYLB, KLK15, MIR9-1HG, OR3A2, SGF29, RPS13, DCAF15, SUMO1, EIF3F, PUF60, RPL7A, RBM12B-AS1
